Set: CPC009 A549 6H-BRD-K96704648-10.0
Species: Homo sapiens
Database: Enrichr library LINCS L1000 Chem Pert
Set type: genes differentially expressed after treatment with a drug or compound
Resource: https://clue.io/

Up-regulated or higher (46):
ABCB6, ABR, ADAM20, ADH5, AFF1, ALG8, AP3S2, APOBEC3G, APOC4, ARID1A, ASGR2, AURKA, BHLHE40, BIRC2, BRCA2, BRD3OS, CAPRIN1, CHD3, CHMP3, COL2A1, DAG1, DDX28, ELOVL6, FRMPD4, GJD2,
HLTF, IDH2, ITGA4, ITGA7, KCNH6, KCNJ12, LSM14A, MARS1, NAV2, NOP14-AS1, NPAS2, NR2F6, NRIP2, NRIP3, PPFIBP2, PPIB, PPP1CA, PRAMEF11, RAB11FIP2, SPR, ZNF492

Down-regulated or lower (27):
- HAVCR1 (hepatitis A virus cellular receptor 1)
- PTMA (prothymosin alpha)
- ASGR1 (asialoglycoprotein receptor 1)
- BRCA1 (BRCA1 DNA repair associated)
- FOXJ3 (forkhead box J3)
- NOX4 (NADPH oxidase 4)
- PCMT1 (protein-L-isoaspartate (D-aspartate) O-methyltransferase)
- FBLN1 (fibulin 1)
- AQP9 (aquaporin 9)
- RPL18 (ribosomal protein L18)
- IL25 (interleukin 25)
- CALU (calumenin)
- PDGFA (platelet derived growth factor subunit A)
- ESRRA (estrogen related receptor alpha)
- CCL11 (C-C motif chemokine ligand 11)
- CLIP1 (CAP-Gly domain containing linker protein 1)
- GNAS (GNAS complex locus)
- MELK (maternal embryonic leucine zipper kinase)
- MVB12B (multivesicular body subunit 12B)
- AMZ2 (archaelysin family metallopeptidase 2)
- CD46 (CD46 molecule)
- IARS2 (isoleucyl-tRNA synthetase 2, mitochondrial)
- NXT1 (nuclear transport factor 2 like export factor 1)
- DTNA (dystrobrevin alpha)
- RNF34 (ring finger protein 34)
- PLXNA1 (plexin A1)
- PTK2B (protein tyrosine kinase 2 beta)
